Organism: Homo sapiens
Source: CM4AI KOLF21J CRISPRi Gene Perturbation Atlas, Harmonizome

Up-regulated genes (252):
ABHD15, ABTB3, ACLY, ACOT1, ACOX2, ADAP1, ADGRG7, ADRB2, AIG1, AKR1C2, ALCAM, ALX3, ANKRD53, APOBEC4, AQP1, ARHGAP20, ARID1B, ASB12, ASIC1, ASPA, AVP, AZGP1, AZIN2, BMX, BRIP1,
BTNL8, C11orf87, C11orf91, C19orf85, C1orf116, C1orf146, C1QTNF3, C2CD4C, C8orf74, CCN3, CCR6, CD3E, CFAP157, CFAP61, CHRNA1, CIDEB, CITED1, COL8A1, COQ9, CPO, CREG2, CRISP1, CRYBB2, CTXN2, CYP2U1,
DDTL, DES, DIO1, DMBX1, DNAH12, DNAH7, DRP2, DUSP13B, DUSP29, DYNAP, EGR2, ELAVL4, EPPIN, EXOSC2, EYA1, FABP9, FAM222A, FAM90A24, FKBP6, FKBP9, FMO2, FOXP3, GAREM2, GATA1, GDF3,
GGN, GLUD2, GNG5B, GNG8, GPR101, GPR108, GPR22, GPRC5D, GPX5, GSS, GSTT2, H2BC17, HES3, HKDC1, HSPB6, IFNE, IGFL3, IL18R1, IL1A, IL23A, IL2RB, IL5, IMPG2, IRX3, ITGA3,
KARS1, KCNA6, KCNK2, KCNK7, KIAA1549, KLHL35, KY, LATS2, LCN10, LDB3, LDLRAD4, LGI1, LIME1, LOC107986837, LPO, LRP10, LRRC31, LRRC32, LYSMD1, LZTS2, MAGEA2, MDGA1, MEIOSIN, MEPE, METRN,
MGAM2, MINDY4B, MIPOL1, MLXIPL, MMP16, MPV17L, MSTO1, MTMR3, MYO16, MYOF, NDUFAF8, NFAT5, NFKB2, NLRP1, NLRP6, NPAP1, NPPC, NR3C1, NR4A2, NUTM2G, OLFML1, OPTN, OR2B6, OR52A5, P2RX3,
PCDH12, PCDHGA4, PCDHGB4, PCID2, PDE1C, PF4V1, PIK3C2G, PITX2, PLAAT4, PLCB3, PLCXD3, PODNL1, PON1, PPP1R14C, PTGDR, R3HCC1L, RAB29, RERGL, REXO2, RHOV, RNASE6, RNF8, RPAP3, RSPH4A, RUFY4,
S100A14, SCIMP, SCN3A, SCRT1, SCRT2, SDR42E1, SERPINA11, SERPINB3, SERPINE1, SFXN3, SHD, SLC11A1, SLC12A3, SLC13A5, SLC17A8, SLC22A8, SLC25A17, SLC29A3, SLC35A2, SLC6A3, SMLR1, SNCA, SNX12, SPDYC, SPINK13,
SPINK9, SPMIP3, SPRN, SRRM4, STARD6, STING1, STX3, SYVN1, TAC1, TAF9B, TAS2R5, TBC1D3L, TBX20, TEX11, TFE3, TFEB, TIMM21, TM4SF20, TM9SF3, TMC3, TMEM132E, TMEM275, TMPRSS11A, TMPRSS15, TMPRSS5,
TMPRSS6, TOB2, TPPP, TRADD, TSC22D4, TSHZ1, TTC21A, TTLL10, TTPA, UNC119B, USP29, VMAC, VN1R1, VWC2L, XAF1, YIPF7, YY1, ZC3H13, ZDHHC11B, ZFHX4, ZNF226, ZNF285, ZNF337, ZNF441, ZNF548,
ZNF772, ZYG11B

Silenced gene: LIMS1
